Set: CPC015 ASC 24H-sertraline hydrochloride-10.0
Species: Homo sapiens
Database: Enrichr library LINCS L1000 Chem Pert
Set type: genes differentially expressed after treatment with a drug or compound
Resource: https://clue.io/

Up-regulated or higher (52):
- TANC2 (tetratricopeptide repeat, ankyrin repeat and coiled-coil containing 2)
- WASHC4 (WASH complex subunit 4)
- L1CAM (L1 cell adhesion molecule)
- BICD2 (BICD cargo adaptor 2)
- CAD (carbamoyl-phosphate synthetase 2, aspartate transcarbamylase, and dihydroorotase)
- MOG (myelin oligodendrocyte glycoprotein)
- PGAM1 (phosphoglycerate mutase 1)
- CPSF4 (cleavage and polyadenylation specific factor 4)
- ITGB6 (integrin subunit beta 6)
- TALDO1 (transaldolase 1)
- TF (transferrin)
- DFFA (DNA fragmentation factor subunit alpha)
- IL21R (interleukin 21 receptor)
- RRP12 (ribosomal RNA processing 12 homolog)
- XK (X-linked Kx blood group antigen, Kell and VPS13A binding protein)
- ITGB5 (integrin subunit beta 5)
- PPFIBP2 (PPFIB scaffold protein 2)
- BET1 (Bet1 golgi vesicular membrane trafficking protein)
- BIN3-IT1 (BIN3 intronic transcript 1)
- ADCY9 (adenylate cyclase 9)
- ARID4B (AT-rich interaction domain 4B)
- TAFAZZIN (tafazzin, phospholipid-lysophospholipid transacylase)
- PRAMEF11 (PRAME family member 11)
- KRIT1 (KRIT1 ankyrin repeat containing)
- NRTN (neurturin)
- GJB3 (gap junction protein beta 3)
- OR10J1 (olfactory receptor family 10 subfamily J member 1)
- ATP8A1 (ATPase phospholipid transporting 8A1)
- ZXDC (ZXD family zinc finger C)
- KCNK7 (potassium two pore domain channel subfamily K member 7)
- TBX10 (T-box transcription factor 10)
- CTSE (cathepsin E)
- IGF1R (insulin like growth factor 1 receptor)
- TFCP2 (transcription factor CP2)
- NRXN2 (neurexin 2)
- IL1R1 (interleukin 1 receptor type 1)
- PRSS23 (serine protease 23)
- ST8SIA3 (ST8 alpha-N-acetyl-neuraminide alpha-2,8-sialyltransferase 3)
- TBC1D1 (TBC1 domain family member 1)
- FZR1 (fizzy and cell division cycle 20 related 1)
- APOA1 (apolipoprotein A1)
- TLR5 (toll like receptor 5)
- MYO1F (myosin IF)
- PPIA (peptidylprolyl isomerase A)
- HSPA13 (heat shock protein family A (Hsp70) member 13)
- MPP3 (MAGUK p55 scaffold protein 3)
- HUS1 (HUS1 checkpoint clamp component)
- TNFRSF11B (TNF receptor superfamily member 11b)
- CPOX (coproporphyrinogen oxidase)
- OGFRL1 (opioid growth factor receptor like 1)
- P2RY13 (purinergic receptor P2Y13)
- TDRD3 (tudor domain containing 3)

Down-regulated or lower (32):
- ABCF3 (ATP binding cassette subfamily F member 3)
- ADRB3 (adrenoceptor beta 3)
- ANKRD2 (ankyrin repeat domain 2)
- ANKRD36BP2 (ankyrin repeat domain 36B pseudogene 2)
- AP3S2 (adaptor related protein complex 3 subunit sigma 2)
- APEH (acylaminoacyl-peptide hydrolase)
- ARHGAP25 (Rho GTPase activating protein 25)
- ASPH (aspartate beta-hydroxylase)
- BAD (BCL2 associated agonist of cell death)
- BBS7 (Bardet-Biedl syndrome 7)
- BBX (BBX high mobility group box domain containing)
- BCKDK (branched chain keto acid dehydrogenase kinase)
- BFAR (bifunctional apoptosis regulator)
- BIRC3 (baculoviral IAP repeat containing 3)
- BMP2K (BMP2 inducible kinase)
- C2CD2 (C2 calcium dependent domain containing 2)
- C6orf62 (chromosome 6 open reading frame 62)
- CASP2 (caspase 2)
- CD69 (CD69 molecule)
- CENPS (centromere protein S)
- CHRNG (cholinergic receptor nicotinic gamma subunit)
- CNTLN (centlein)
- COX7C (cytochrome c oxidase subunit 7C)
- CPA2 (carboxypeptidase A2)
- GP2 (glycoprotein 2)
- HEMK1 (HemK methyltransferase 1, mitochondrial release factors N(5)-glutamine)
- IFNA2 (interferon alpha 2)
- MYL9 (myosin light chain 9)
- PRKACA (protein kinase cAMP-activated catalytic subunit alpha)
- TIMM17B (translocase of inner mitochondrial membrane 17B)
- UBE3B (ubiquitin protein ligase E3B)
- ZNF862 (zinc finger protein 862)
